Organism: Homo sapiens
Source: Harmonizome dataset GEO Signatures of Differentially Expressed Genes for Kinase Perturbations
Set type: kinase perturbation
Association: gene-kinase associations by differential expression of gene following perturbation of kinase
Measurement: gene expression by microarray

Increased expression (300):
LRATD1 RSPO1 FUBP1 TSHZ2 ACTR5 HYCC2 MTMR1 RELCH TRIP12 EHBP1 TTC14 MTPN AGTPBP1 RUNX1T1 TIMM8B MYO5B SF3B3 TCF12 CSDE1 ALDH1A3 MBNL1 TTC3 SNAP91 WDFY1 CAPRIN1
EI24 DTNA PSME4 GMEB1 CERT1 MTMR2 CTNNB1 RABGEF1 DHX29 HIGD1B DNM1L ZNF235 HDGFL3 NXF1 KIAA1755 GABBR1 KLHDC2 AZIN1 EPM2AIP1 GMIP MYSM1 L3MBTL3 ZDHHC3 HSD11B2 RBM5
IQCB1 PUM2 SLC4A10 RAB14 TOP2B CLPTM1 VSNL1 NMT2 OGT LRRC24 PDCD4 EHD2 WDR48 CLU GIT2 C11orf86 CNOT7 DLG2 SLC39A10 CASK CDH13 FAM20B DNA2 KATNIP LAT
MED14 CCDC12 OGA DAPK3 TMEM44 TIAL1 LGI1 IMPACT PLCB4 MRPL15 DTX4 SERINC3 PCDHA9 TUT7 REPS2 GCNT2 RNF185 APBA2 FAR1 PNPO CHL1 FOXO1 SHISA5 ARIH1 MIER1
GLRB SYT1 SLC6A17 RPS6KA3 PTGS1 FIBCD1 PDIA3 RBMS3 TCF4 XTBD1 MKLN1 DLG3 DISP1 TAFA5 GARNL3 CORT SRFBP1 ZFPL1 VAMP4 DEPDC5 NPHP4 CLK4 SORBS2 FLJ22184 USP15
TPCN2 TAF5L ANKRD13B GSK3B DHX36 EIF2AK4 HSPA4 FGF2 REV3L CLASP2 GRIA2 PTPRM RASGRF2 CFDP1 BDNF AGFG1 GPBP1 OSBPL9 FNIP1 MRPL39 SMG7 MYL6B DPF2 DYRK1A GNPTAB
TXNRD1 F2RL2 CEMIP2 SF3B1 GNAS ANKRD23 SLC25A39 ADD3 DMXL1 PCDH8 CAP2 GAB3 TRIM62 TWF2 NPDC1 PLPP6 UBE3A PIAS2 POGZ PXK MDM2 CDH23 BSG ADAM19 TBC1D8
MAN2A2 FAR2 CTRB2 ZFAND6 CADPS GABRA3 FBLN5 SCML4 OR51B2 PEA15 CDC40 SMG6 CNTNAP2 CYRIB RASA1 YEATS4 LSM14A DCUN1D5 CD200 GSTZ1 MLLT3 HNRNPA2B1 PPP2R5E ADAMTS16 CAMK2A
YWHAE DHX40 HSPBAP1 DAGLB NR4A1 CACNA1E RBM39 ZNF354C HPD MICAL3 ATE1 DERL1 BMP4 MRGPRF CRTC1 PCDH1 USF2 ESR1 EPB41L2 PBX3 MLEC STK36 CAMK1G KLF12 TANC2
HOXA7 ARL8B FBXO42 IGFBPL1 OCIAD1 DPY19L3 HSF2 TIPRL ATPSCKMT PAFAH1B1 NAPB DDX19A PHTF2 MAGI2 EFNA5 UBE2A STAT6 LFNG GOLPH3 CIBAR1 PPP4R4 HOXB3 GABARAP MARK1 EYA3
SH3GLB1 KL CCNDBP1 TSHZ1 RTN3 ATP1B1 SENP6 EIF4G2 COMMD8 RTL8C SPAG1 ATP11B CTSD LIN7B SIRPA EPDR1 ABCB1 OXR1 ATP7B DPP8 AKT3 INTS6 CRYGS LIG3 PDS5B
PSMD11 GDF5 PARP6 ULK2 PON2 CAPG GNAQ SGTB VAV2 MRPS5 DNMBP MTDH TBP CNR1 OPHN1 TMEM167B HTR4 IDH2 TRIM24 PRKDC STAU2 ARX MBOAT2 ZNF274 NUDT4

Decreased expression (300):
IL33, SGPP2, EFCAB3, VAV1, LRIT2, GSX2, FGD2, SEPHS2, AICDA, STEAP1, PNN, GC, PRKD1, DERA, TEP1, CLPS, LARP7, GNA12, EPHA4, RCOR2, TPTE2, VASH1, DRC7, OLA1, DHX37,
ZYX, NOTUM, SPIC, TXNRD3, ST8SIA4, B3GNT5, CYP26A1, ADRA2A, RPL31, OLR1, IAPP, MYBL2, FGR, SPEG, VAMP3, ATP4B, MLXIPL, MMP10, GLB1, RAB21, NR4A2, FRK, RTN4RL2, OSBPL1A, KIF24,
ADGRF3, CYP21A2, FBXO45, TBC1D10C, NUP54, CYP3A5, AMBN, BLM, MYBL1, RSBN1, PON3, TKFC, LMTK1, UBE2K, EEIG1, PHACTR3, HOXD1, GNGT1, TTC39C, ZBTB3, LMF2, TRIB2, TDO2, RELA, PMM1,
FADS3, NCAPD3, IMPG1, RNF41, AGBL1, SSBP1, PEX12, RHCG, C8A, NT5C, IGF2BP2, SLCO6A1, CRTC2, NLRP10, TNFRSF25, MRPL47, MRGPRX4, PACSIN3, STT3A, CHRM2, VEGFB, ELF3, HNF4G, MTTP, SHCBP1,
ALKBH2, SOX7, KPNA4, ABRAXAS1, TLR6, TNFRSF11A, NIN, OR1L8, RPS6KA6, TMTC2, KRT27, PPARGC1A, CAPN5, TC2N, B3GNT7, CRAT, TRNT1, SLC43A2, ORMDL3, TRDMT1, ATAD2, PITPNB, VPS4B, C4orf36, UBE2N,
LGSN, MEP1A, DPPA4, NUDT9, LRP10, PCDH10, SLK, AVP, DTL, MSTN, PGM2L1, TPK1, TLK2, VARS2, CFTR, EPO, NEK3, TRPA1, ALDOB, POU2AF1, CDKL3, RRP1B, TBC1D20, SCARB2, ADAM29,
CYP2R1, IFI16, NPAS1, SPATA9, PIGW, TRMT6, RBCK1, GTPBP6, POFUT3, AMELY, HSD17B6, DPH2, SLC44A2, SLC7A13, HEBP2, DAZ2, LY6G6C, SLC15A5, SOAT2, MEGF10, GTF2A2, PKD2L2, ACP3, VSIG1, B3GAT1,
SERPINB12, SART1, OR10A3, TNNI1, HIVEP3, REG1B, SCNN1B, SEMA4D, ADK, ICMT, CCDC14, PIGN, LOC102723545, TMEM135, SANBR, PHF10, SDC4, IRAG2, PHKG2, UBXN4, F10, EPYC, AURKB, KLF10, SLC12A1,
TMEM116, RGS6, EEF2, DNAJC18, VMA22, SIT1, SCARB1, MYOM1, OR5M1, MYO1F, BARD1, CAPN9, NRG4, SLC39A13, CDKL2, OTOR, CDCA7, GEMIN8, PABIR1, BAIAP2L2, ARHGAP45, SLC30A7, SEPSECS, ZFTA, MAN1C1,
ZNF595, MSH4, SNN, GPN1, ANKFY1, DNMT3B, TJP2, UGT2B28, PHLDB1, TRIM3, GOLIM4, ANKH, CKAP2, TDG, ZFP69, CIMAP2, ZNF622, PRKAG2, SEPTIN9, SLC4A2, GABRG1, KCTD9, CENPA, COQ9, KCNH3,
NSMCE3, AFM, ZBTB39, TNFAIP2, MLLT6, RORC, DNASE2B, TENT2, HIC2, DERL3, LOXL3, ROS1, OR4E2, RGS9BP, BCO2, TRARG1, SLC25A42, SOX10, IFFO1, SULT1B1, XIAP, DLST, RAP2A, ADAMTS4, PSMB8,
METTL27, LEP, CXCR5, GCGR, CLIC4, TXNDC5, MEIG1, YIPF7, SLC60A2, AGGF1, UAP1, AIP, IWS1, ING5, MAPKAP1, NKX2-1, SLC10A5, ASZ1, FGL1, ZWILCH, DSC2, VPS33A, AK1, SLC41A1, PKIG

Gene set: EPHA4_knockout_227_GSE34430
Study: GSE34430
Link: http://www.ncbi.nlm.nih.gov/geo/query/acc.cgi?acc=GSE34430
